Gene list: BRD-A95096829_PNU 96415E_VCAP_6.0_h_10.0_um
Species: Homo sapiens
Database: Harmonizome dataset LINCS L1000 CMAP Signatures of Differentially Expressed Genes for Small Molecules
Set type: small molecule perturbation
Association: gene-small molecule associations by differential expression of gene following small molecule perturbation
Measurement: gene expression by L1000 assay

Increased expression (3):
1060P11.3 REEP1 RGCC

Decreased expression (7):
- IGFBP6 (insulin like growth factor binding protein 6)
- KRT19 (keratin 19)
- MAOA (monoamine oxidase A)
- PDGFC (platelet derived growth factor C)
- RARRES1 (retinoic acid receptor responder 1)
- SERPINA1 (serpin family A member 1)
- SFRP1 (secreted frizzled related protein 1)
